Set: DNAJB14
Species: Homo sapiens
Database: Harmonizome dataset CM4AI KOLF21J CRISPRi Gene Perturbation Atlas
Description: DnaJ (Hsp40) homolog, subfamily B, member 14.  (NCBI Entrez Gene Database, 79982)
Set type: gene perturbation
Association: gene-gene perturbation associations by differential expression of gene A following perturbation of gene B
Measurement: gene expression by RNA-seq

Increased expression (296):
HRH4, MUC6, PON1, PITPNM3, FOXA2, PKP1, TMEM151A, CASP5, OR10A6, PDZD7, GJB3, GJB1, MTTP, FGL2, PGAM2, SPINK6, EGFLAM, SLC6A3, ZNF503, MS4A4A, GPR162, GPR52, RXFP2, NPPC, ALOX15,
SLC46A2, OR52A5, IL22RA1, PTH2, MEI1, C8orf74, LRRIQ4, LRRC63, SLC37A2, ADH4, AVP, PRDM16, TMC3, SP6, RXRG, SPAG6, SLC10A6, OCSTAMP, TTLL9, ZNF324B, OLFM4, MUSK, FLI1, BIRC3, NRROS,
BHLHE40, F7, SNPH, TMEM40, DRP2, GNAT2, METTL22, EMCN, GPR75, SPATA31H1, TAS2R60, ZNF524, ALX3, HOXC13, GIPR, CSGALNACT1, ABCC11, ASB5, SELL, ARL14EPL, PARVG, CLEC6A, OPRM1, SAPCD1, ERVW-1,
LINC02268, IRF2-DT, LINC02560, RAMACL, CLTRN, GLYATL1B, CFAP107, TMEM270, SPACDR, CPLANE2, VEGFD, H3C1, CCDC42, WDR93, CD48, BBS5, DSG1, TNFRSF19, PTGDR2, IRF8, TMIE, PTPRQ, SCRG1, CPED1, GUCA1C,
P2RY6, AXDND1, LRIT1, ZIC4, LGSN, GPR83, MPPED1, C7, S100G, CDSN, UBL4B, HSPB6, MYH13, F8A2, TACSTD2, GGACT, GPR6, FGF8, POTEF, MYF6, RNF112, OXGR1, LCT, POF1B, ZDHHC11B,
FAM222A, CDHR2, GOLGA6C, HUS1B, C19orf84, FAM209A, GFI1B, CCDC154, POU3F4, NUTM2F, TBC1D26, SCX, MAPK15, CEACAM16, KRT15, P2RX7, C22orf15, SPTBN5, ITGBL1, CCDC158, LMOD2, P2RY13, LYPD4, SH2D1B, QRFP,
CCNI2, LRRC25, SLC25A35, ADCY4, CASQ1, MEPE, SLC17A7, ZPBP, STRC, NTN5, B4GALNT1, ISL2, COL17A1, ZCCHC12, SFRP5, TEX12, SST, MDGA1, ITGA11, CRYBA4, TG, NT5DC4, SMIM17, EIF4E1B, SDSL,
LRRC31, ACADL, HTR4, WFDC13, TEX36, PTX3, AMDHD1, TWIST1, HIGD1C, FXYD3, PARP15, ADAM21, ASCL1, PCDHGA12, IL17C, BTBD18, TMEM86B, PGM5, PADI1, IL32, NLRP3, MAP3K9, SNTN, RNASE9, ZNF221,
EGFL8, SPINK2, IAPP, AP3D1, GGT7, CUL2, NOTCH1, SCRN2, PCP4, TUBB, PPM1B, SDHA, NUP133, NRXN3, UNC50, LINGO3, RBL1, CORO1C, ATM, KLF3, RREB1, CACNG2, MARCHF3, IKZF3, COX14,
SMG8, ZNF85, CNGA4, THAP2, ZNF174, C14orf39, ASIP, SLC33A1, COMMD7, ZNF730, BNC2, NDUFA8, PCLO, LUZP2, CEP350, CTBS, TECPR1, PRKCI, GSTP1, ATP6V1H, ASGR1, MRPS25, MYO6, BANF1, BBLN,
RPS18, PRKCH, XPO1, TMEM9B, SREK1IP1, MMADHC, TIMM17A, SLC30A3, S100A6, ATP5MC3, RBP5, ADRA2C, GNAZ, TDRD5, PRR19, TNFRSF25, CDHR1, MIGA2, ACER3, CAMK1D, MRPL23, SPRY1, PCED1B, MYBL1, DNAJC14,
SEMA4G, EIF4E, CCDC169, DDAH1, PITRM1, SENP5, DNAJC7, HSD17B7, RNF175, KAT14, APPBP2, ZNF780B, YOD1, HSPA12A, MAL2, COL5A3, SNAI1, KCNAB1, BGLAP, YY1AP1, USP22

Decreased expression (139):
- PKHD1 (PKHD1 ciliary IPT domain containing fibrocystin/polyductin)
- MCF2 (MCF.2 cell line derived transforming sequence)
- C2CD4C (C2 calcium dependent domain containing 4C)
- MVK (mevalonate kinase)
- ADGRF3 (adhesion G protein-coupled receptor F3)
- FUT1 (fucosyltransferase 1 (H blood group))
- TOMM40L (translocase of outer mitochondrial membrane 40 like)
- KCNK10 (potassium two pore domain channel subfamily K member 10)
- H2AZ1 (H2A.Z variant histone 1)
- PAK5 (p21 (RAC1) activated kinase 5)
- CFAP300 (cilia and flagella associated protein 300)
- HDAC7 (histone deacetylase 7)
- LIPI (lipase I)
- PGAP3 (post-GPI attachment to proteins phospholipase 3)
- CALM1 (calmodulin 1)
- PLXNA2 (plexin A2)
- C16orf86 (chromosome 16 open reading frame 86)
- KIAA2012 (KIAA2012)
- TTPA (alpha tocopherol transfer protein)
- RNASE1 (ribonuclease A family member 1, pancreatic)
- GGN (gametogenetin)
- NFIX (nuclear factor I X)
- FRMPD1 (FERM and PDZ domain containing 1)
- MFNG (MFNG O-fucosylpeptide 3-beta-N-acetylglucosaminyltransferase)
- CLNK (cytokine dependent hematopoietic cell linker)
- RGPD1 (RANBP2 like and GRIP domain containing 1)
- FSCN3 (fascin actin-bundling protein 3)
- WDR83OS (WD repeat domain 83 opposite strand)
- IQUB (IQ motif and ubiquitin domain containing)
- ANO3 (anoctamin 3)
- RGS22 (regulator of G protein signaling 22)
- CDKN2A (cyclin dependent kinase inhibitor 2A)
- INAFM1 (InaF motif containing 1)
- TMA16 (translation machinery associated 16 homolog)
- FAM178B (family with sequence similarity 178 member B)
- SMARCA1 (SNF2 related chromatin remodeling ATPase 1)
- TFPI (tissue factor pathway inhibitor)
- UPK3B (uroplakin 3B)
- FAM43A (family with sequence similarity 43 member A)
- TBX15 (T-box transcription factor 15)
- GPR20 (G protein-coupled receptor 20)
- C17orf113 (chromosome 17 open reading frame 113)
- NUTM1 (NUT midline carcinoma family member 1)
- CD52 (CD52 molecule)
- CHAD (chondroadherin)
- PRH1-TAS2R14 (PRH1-TAS2R14 readthrough)
- CLUL1 (clusterin like 1)
- RELN (reelin)
- CMTM8 (CKLF like MARVEL transmembrane domain containing 8)
- SORD (sorbitol dehydrogenase)
- PRICKLE1 (prickle planar cell polarity protein 1)
- NHSL2 (NHS like 2)
- SMAD9 (SMAD family member 9)
- VEGFC (vascular endothelial growth factor C)
- GCC1 (GRIP and coiled-coil domain containing 1)
- TSNAX (translin associated factor X)
- NEIL1 (nei like DNA glycosylase 1)
- TFPT (TCF3 fusion partner)
- NBPF1 (NBPF member 1)
- POU2AF3 (POU class 2 homeobox associating factor 3)
- UNC13A (unc-13 homolog A)
- KIF15 (kinesin family member 15)
- CA10 (carbonic anhydrase 10 (inactive))
- EFTUD2 (elongation factor Tu GTP binding domain containing 2)
- TLNRD1 (talin rod domain containing 1)
- CKAP2L (cytoskeleton associated protein 2L)
- MALL (mal, T cell differentiation protein like)
- TUBB2B (tubulin beta 2B class IIb)
- OLFM3 (olfactomedin 3)
- NBEAL2 (neurobeachin like 2)
- XRN2 (5'-3' exoribonuclease 2)
- PFKFB2 (6-phosphofructo-2-kinase/fructose-2,6-biphosphatase 2)
- CCT2 (chaperonin containing TCP1 subunit 2)
- EYA2 (EYA transcriptional coactivator and phosphatase 2)
- ROCK1 (Rho associated coiled-coil containing protein kinase 1)
- GMDS (GDP-mannose 4,6-dehydratase)
- ZNF362 (zinc finger protein 362)
- CALCRL (calcitonin receptor like receptor)
- CLMP (CXADR like cell adhesion molecule)
- LRFN5 (leucine rich repeat and fibronectin type III domain containing 5)
- POLQ (DNA polymerase theta)
- FAM110B (family with sequence similarity 110 member B)
- ATP6V1E2 (ATPase H+ transporting V1 subunit E2)
- MTHFD2L (methylenetetrahydrofolate dehydrogenase (NADP+ dependent) 2 like)
- CFAP43 (cilia and flagella associated protein 43)
- GAR1 (GAR1 ribonucleoprotein)
- DDX25 (DEAD-box helicase 25)
- P3H1 (prolyl 3-hydroxylase 1)
- GYG2 (glycogenin 2)
- RUSF1 (RUS family member 1)
- ETNK2 (ethanolamine kinase 2)
- TBC1D9B (TBC1 domain family member 9B)
- NPL (N-acetylneuraminate pyruvate lyase)
- HDHD5 (haloacid dehalogenase like hydrolase domain containing 5)
- GAMT (guanidinoacetate N-methyltransferase)
- GLP1R (glucagon like peptide 1 receptor)
- SEPTIN5 (septin 5)
- IDNK (IDNK gluconokinase)
- NT5C (5', 3'-nucleotidase, cytosolic)
- GK (glycerol kinase)
- RPS27A (ribosomal protein S27a)
- SUN2 (Sad1 and UNC84 domain containing 2)
- IFT54 (intraflagellar transport 54)
- HACD3 (3-hydroxyacyl-CoA dehydratase 3)
- TALDO1 (transaldolase 1)
- MSANTD2 (Myb/SANT DNA binding domain containing 2)
- ECSCR (endothelial cell surface expressed chemotaxis and apoptosis regulator)
- CEPT1 (choline/ethanolamine phosphotransferase 1)
- CRISPLD1 (cysteine rich secretory protein LCCL domain containing 1)
- MRPL39 (mitochondrial ribosomal protein L39)
- SRRM2 (serine/arginine repetitive matrix 2)
- UNC13B (unc-13 homolog B)
- ALDH18A1 (aldehyde dehydrogenase 18 family member A1)
- RNGTT (RNA guanylyltransferase and 5'-phosphatase)
- CCT3 (chaperonin containing TCP1 subunit 3)
- ANKRD42 (ankyrin repeat domain 42)
- PRDM2 (PR/SET domain 2)
- MAPK14 (mitogen-activated protein kinase 14)
- IGDCC3 (immunoglobulin superfamily DCC subclass member 3)
- ZNF37A (zinc finger protein 37A)
- AMZ2 (archaelysin family metallopeptidase 2)
- MAPKAPK3 (MAPK activated protein kinase 3)
- NDUFAF7 (NADH:ubiquinone oxidoreductase complex assembly factor 7)
- RIC8B (RIC8 guanine nucleotide exchange factor B)
- LTA4H (leukotriene A4 hydrolase)
- TECPR2 (tectonin beta-propeller repeat containing 2)
- VARS1 (valyl-tRNA synthetase 1)
- CXCL6 (C-X-C motif chemokine ligand 6)
- POM121 (POM121 transmembrane nucleoporin)
- STAMBP (STAM binding protein)
- CERS6 (ceramide synthase 6)
- SLC6A11 (solute carrier family 6 member 11)
- BCLAF3 (BCLAF1 and THRAP3 family member 3)
- ASF1B (anti-silencing function 1B histone chaperone)
- ASXL2 (ASXL transcriptional regulator 2)
- SLC19A3 (solute carrier family 19 member 3)
- YEATS4 (YEATS domain containing 4)
- KCTD2 (potassium channel tetramerization domain containing 2)
- GPR135 (G protein-coupled receptor 135)
